Kras Signatures Immortalized Isogenic GSE94937 1
Homo sapiens, Enrichr library RNAseq Automatic GEO Signatures Human

Study: GSE94937
Set type: genes differentially expressed between conditions of a GEO RNA-seq study

Up-regulated or higher (250):
BHLHE41, ANTXR2, ADAMTSL1, STARD8, MPP4, ARHGAP22, CLMP, TRAC, RCOR2, KRAS, SLC9A5, SYT1, FAM180A, PDLIM3, ABCC4, HHIP, B4GALT6, EGR4, EFHD2, CHST2, RGS17, MOSMO, ARAP3, PCOLCE, RP11-153M7.3,
ROBO4, SLC6A15, ARHGAP4, STEAP2, NRGN, SPRED1, CLDN5, STX1A, CUBN, DOCK10, DOCK4, HAS2, RPIA, ACOX2, PFAS, MILR1, ADAM19, TOMM34, CRYL1, PAX8, RSAD1, TRBC2, NES, CDCP1, CAPRIN2,
DAP, PHLDA1, TPK1, CDH11, NRROS, HRH1, AEBP1, FMNL3, IL21R, ANPEP, SH3BP5, GEM, SLC4A8, NSMF, DLX1, TRPA1, TBX3, HMGA2, IFNGR2, JAK3, PLOD1, SERPINA1, NAV3, SLC17A9, TPBG,
SPRED3, STRADB, NHERF2, TM4SF19, TSHZ1, LIX1L, RENBP, VIM, RAB31, PRDM8, ITPRIP, THBD, CTSL, GPAT3, NPTX1, CMTM3, SLC35E4, STMN3, MT1E, PTGER1, GPX8, PYGB, MMP1, RGL2, FKBP10,
FOXL1, HEY1, P3H3, BMP6, SATB2, STAMBPL1, DUSP6, TNFRSF19, GFPT2, CDH5, SHC3, RASA3, GLRX, P3H1, PIP4K2A, CNRIP1, CFAP58, PAK3, TRABD2A, TWIST2, RAB13, CPNE7, CHGB, IL27RA, ISG20,
MAN1A1, TFPI, ITGA5, ERCC1, FAM43A, UNC13A, CCDC69, RFX8, AP005901.1, UHRF2, ADGRL4, MME, ENG, PTGR3, FRMD4A, CHST6, PRSS3, NOVA2, KCNMA1, DPYSL3, HPCAL1, IL33R, CHPT1, NAGS, FLT1,
C11orf96, RPSAP52, CDYL2, SH2D2A, MAML3, CALCRL, PLAT, CLEC2B, MTAP, PREX1, CTHRC1, GPR3, LAPTM5, SH3KBP1, MLPH, AGPAT5, STRIP2, GGN, ETV4, GLCE, SMIM29, NTRK1, NRP1, GPR162, PDE2A,
CCDC74A, ZNF589, FZD8, PTPN22, ZNF385D, GCK, PODXL, PPM1F, B3GALT1, ARHGAP31, RPLP0P2, BCL6B, TSPYL2, DBF4, MPG, BMP2, GPR4, CAPN5, VGF, IVNS1ABP, CACNA1E, TSPAN5, MCL1, PITPNC1, PRRX1,
CHRNA9, TNFRSF6B, ANKRD20A1, TIMP1, AL513122.1, SLC20A1, IGFBP4, MAP4K4, ARC, SRPX, NPR2, ARL2, CCDC110, RAP2A, FAM216A, FUT8, C11orf68, SPRY4, TIE1, PCDH12, STC1, NTSR1, MCTP1, MMP16, RNF175,
FMNL1, INSC, AKAP12, GNG11, LTBP1, TSPAN18, STEAP1, HMOX1, SLAMF8, FKBP7, SYT7, CNIH3, ATP8B2, GLYCTK, HIF3A, ITGAX, KHDRBS3, SPRY2, TNFAIP6, PECAM1, SLC2A3, TEAD2, FZD4, TMEM158, ZNF512

Down-regulated or lower (250):
PHLDB2, VGLL1, CEP170B, PTGS1, TTC9, CASZ1, RIC3, ARHGEF16, TOP6BL, TRIM17, RSAD2, FBXO2, DNAJC6, ANK3, DMD, ANKRD1, HCAR2, GSE1, GOLT1A, P3H2, MX2, MTSS2, SOWAHB, LLGL2, GRHL1,
STOX2, DSC2, COBL, PRSS8, NPNT, RIPK4, MRTFA, EPHB3, ATP9A, DUOXA1, SLC44A2, ATP2C2, PNLIPRP3, FGD4, DSP, HOOK1, MMP28, SLC22A5, SCN3B, KIF1A, ATP10A, LY75, RASAL1, SMPDL3B, PATJ,
LARGE2, VGLL3, CYTH3, MYO5B, LRP11, VSIR, MARVELD3, CMKLR2, CELF2, EPPK1, CRYAB, ESRP1, EPSTI1, FBLN1, SHISA9, ST6GALNAC2, CXADR, FHIP1A, SH3BGRL2, NEURL1B, SLC15A3, TENT5B, CXCL16, OCLN, IQANK1,
PRSS16, BSPRY, PLCD1, GGT6, NCKAP5, DAB2IP, BLNK, PITPNM3, GRIP1, ZDHHC23, GALNT3, COL4A4, IGFL1, PRRG4, DENND2C, EXPH5, BMP4, SHANK2, SYK, MFAP5, EXOC6B, CLDN1, PDE5A, PDGFB, PLCB4,
MYO6, VANGL2, CHRNB1, HSPG2, ELAPOR1, SLC22A23, TLCD4, RARG, ADAP1, LSR, RASSF6, INSIG2, LY6D, ARHGEF37, TRAM1, HEG1, LIMK2, CDH4, LPAR2, KRT17, CCDC80, AC007325.2, ATP8B1, CMPK2, BICDL1,
CCDC149, EVPLL, MARVELD2, SLC2A9, SLC20A2, ARFGEF3, CDC50B, ETNK2, CREG1, RP11-417L14.1, FGF1, GRAMD2A, KRT17P1, TGM1, PRR5-ARHGAP8, ARHGEF35, BACH2, KAZN, CST6, SH3YL1, SLC16A14, DTX4, TPD52L1, RNF39, C1orf198,
SAMD12, GAREM1, SGPP2, ZBTB4, RASSF9, RBP7, SORT1, EPS8L1, SSH1, ABLIM1, PALLD, JPH2, RAB7B, FAAH2, MAP7, CALML3, SPAG1, SYTL2, GBP1, UCHL1, EFEMP1, FAAH, BICDL2, MMP24, ADGRG1,
TMPRSS13, WNT4, DSC3, DUOX1, TMEM184A, CCL28, SERPINB13, RHPN2, CLDN7, ERBB3, MITF, CDH1, GLP2R, PRKCH, SLC7A4, UGT1A1, ELOVL2, NHS, PROM2, FGFR2, ARHGEF5, USP2, HLA-V, ESRP2, TMC4,
C2orf15, MR1, USP43, OVOL1, SLC27A2, DLL1, NT5C2, KRT17P2, SHTN1, LYPD6B, DENND1C, DSG3, TP53I11, CMTM4, CD200, ABCA12, EPS8L2, BDKRB2, RP11-544M22.13, C6orf132, CRB3, EPCAM, ZNF750, SLC16A12, TACSTD2,
GPRIN2, CTSV, GLS2, ARHGEF17, MAP3K9, BCAM, SOX6, EDAR, RAB11FIP1, MX1, RNF144B, KIF13A, DAAM1, EDN2, UPK3B, ERICH5, LIMCH1, ETV7, CDC42BPG, GAB2, UBE2H, TTLL7, TMEM125, GRHL2, FAM181B
